Organism: Homo sapiens
Source: CM4AI KOLF21J CRISPRi Gene Perturbation Atlas, Harmonizome

Up-regulated genes (245):
TCAF2 BHLHA9 TBC1D26 P2RY6 RFPL3 RIIAD1 RNF38 CGB7 C9orf57 ZNF593OS UTP11 TRIM3 STRA8 PTPRQ SLC17A7 NUTM2D KIF3A IL2RG MTFMT HAUS1 AGAP6 PPP1R27 UTP14A GCH1 POF1B
KLHL31 NPTN STMP1 MYCT1 EZHIP CHAD ZBTB6 MSANTD5 PNLIPRP3 NR1I3 TLR6 FAM228A NOBOX ARHGAP36 CD19 CYP1A1 CD8A LRRC25 KCNV1 SRARP BHMT2 MATN3 WT1 FOLR1 C15orf62
FBXO34 NUTM2F CRYBB2 ERICH1 COPZ2 SULT1A4 SERPINA5 SLC6A2 SLC4A1 OR2A1 MUC5B MS4A14 NOTUM H3-5 TMEM270 ZNF441 CD79A MAGEB17 MAS1 CST5 CHRNA1 SMARCA5 ARMCX5-GPRASP2 G6PC1 TMEM40
DYRK3 CST9 SLC22A6 F5 CDK5R2 MEOX1 PLEKHO2 TDRD6 DVL1 MEIS1 KLHL6 PCARE MSX2 C9 PCDHA2 ENOX1 SULT6B1 DYNC1LI2 ZNF831 CHD2 UMOD TMPRSS11F TLX2 SCAF8 MZB1
VSIR ACSM1 ELOVL7 CD5 ANKRD33 EEIG2 GOLGA6A FAM90A12 ERVV-1 PDC CAMK1G SAMD7 FHDC1 MAB21L3 IBSP ADH1A TSSK6 RBBP8NL C2CD4B ELMO1 ADH6 ALX4 GRM2 NDUFAF2 EIF1AD
SAPCD1 SYNE3 RBP3 PAX7 CHPF2 GK3 SLC22A9 DMBT1 C17orf114 IQCF1 C20orf202 SIRT4 C8orf48 ANKRD30B KLK12 TDO2 HAND2 GRIA2 OR5AN1 R3HDML RHBDL2 CXCL2 OR10A6 CAMSAP2 NXPH3
PTGER1 FAM120AOS INSRR TG SERPINA11 PPP1R3A CREB3L2 MPL LY9 TFF2 UBA7 SH3TC1 CELF2 GPRC6A OR52N5 XYLT1 HS3ST3B1 CR1 ZCRB1 RHOXF2B PRR18 TUBA3E FOXQ1 DMRTC1B MUC7
NKX2-4 GJA10 COPB1 LCN9 ACTL10 TEX52 TPSD1 SPATA31A3 UGT1A7 DKC1 RNF228 PRRX1 HTR1B ATP4B UPB1 H2BC3 UGT1A8 GLS2 GLOD5 NT5C1B HIBADH FADS2 SLC17A6 AMPD1 KRTAP10-4
RBM38 TSSK4 OR10G3 PSMA8 NUTM2B CARD16 TNS4 GABRA6 LRRC15 SLITRK1 GRXCR1 RFTN2 CDKN2B C4BPA ZNF114 MYH6 TEX13C DLX3 MYO1G APOBEC4 SMCO4 SMDT1 GGN FAM3D FFAR1
FBXL8 CEBPE TMEM220 TINAG CIMIP4 HFE ZNF541 KICS2 TEX46 CTAG2 RAPGEF3 MS4A4A CDH20 TYROBP FSHR OXER1 NIPBL TMC2 CYP2D6 C1orf232

Silenced gene: ZNF664
